# GSE220520 5 V 7 ETHANOL MOUSE

Organism: Mus musculus
Source: Enrichr library RummaGEO DrugPerturbations 2025
Set type: genes differentially expressed after treatment with a drug or compound
Resource: https://rummageo.com/

Up-regulated or higher (15):
Aldh6a1 Arhgef40 Bmp2 Bmp5 Cgnl1 Deptor Dsg2 L3hypdh Nrn1 Pamr1 Pcsk6 Prelp Septin4 Sh2d4a Vipr1

Down-regulated or lower (1504):
Ddx46, Madcam1, Tspyl2, Bcl2l15, Cep76, Eif2b2, Casz1, Zdhhc20, Eef1akmt3, Psmd8, Ralgapa2, Cox10, Max, Smap1, Plekhg2, Tmem271rt, Col4a1, Mrpl17, Thap7, Ptpn11, Mt4, Bcl6b, Trim3, Cyp1b1, Tgm2,
Cc2d1b, Snrpa1, Gfpt2, Kctd18, Tnfaip1, Polr3d, Rpl17, Fam98a, Dnajc2, Lurap1l, Bbs4, Nol6, Grwd1, Parp4, Srp72, Rpl27, Taf2, Lvrn, Dda1, Msto1, Capza1, Tssc4, Apex1, Tnfsf9, Snx11,
Clic1, Prg4, Tfdp1, Psme3, Itga5, Ttpal, Amn, Thumpd1, Irf7, Ankrd42, Map2k4, Fezf1, Stx12, Uba7, Bak1, Atn1, Asxl1, Ctla4, Ltbr, Nhp2, Pard3, Parm1, Slc31a2, Mef2b, Pelo,
Rpf2, Otub1, Alpk1, Eif4e, Ddx28, Gmps, Phlda3, Adamts4, Pkm, Rab35, Prkar1a, Ccdc200, Cd93, Vav3, Fgb, Anp32b, Ptrh1, Rab31, Psmc1, Cd2bp2, Map3k8, Ube2q1, Pop4, Lins1, Wdr77,
Sppl2a, Etf1, Cd274, Hars1, Xtbd1, Lamtor3, Cd52, Utp18, Pacs1, Gpcpd1, Dph3, Hnrnpl, Dctn3, Ptpn2, Cdca4, Tut1, Donson, Tinf2, Pnn, Havcr2, Apol6, Gsk3a, Agtrap, Kctd3, Nlrp12,
Cyrib, Ibtk, Atg9b, Bag3, St8sia1, Zfp593, Ccdc125, Mmadhc, Slc35f6, Hesx1, Alkbh6, Rilpl1, Gin1, Celsr3, Psma2, Adamts15, Ddx52, Plrg1, Steap1, Tacc2, Prelid3b, Bmp8b, Cnot3, Islr2, Arl1,
Medag, Sesn2, Zc3h13, Txndc11, Nod2, SIAH1, Ube2s, Kcne4, Cercam, Rpl10a, Cd14, Rasl11a, Cd244a, Il10, Tex15, Ptges2, Rnmt, Aff4, Il20rb, Cemip2, Ppic, Alox12, Xrn2, Meltf, Ffar2,
Rnf40, Nucks1, Ano10, Dph5, Gtf3c6, Ets2, Eif3m, Rgcc, Zmat2, Cd80, Selplg, Entr1, Bmper, Batf, Camkk1, Smox, Cd28, Nnmt, Lrrc59, Itpkc, Dot1l, Sh2d4b, Exosc10, Itprip, Mamstr,
Tchp, Bhlha15, Chchd4, Fam107a, Gprc5b, Smim3, Nip7, Pdlim7, Becn1, Nsrp1, Ncbp1, Rasd1, Timp1, Cdk16, Arg2, Pitpna, Wars1, Il17ra, Nf1, Pou6f1, Prr3, Insc, Gnl1, Cerkl, Tigar,
Iqck, Flna, Apcs, Cul9, Mcrip1, Prss16, Ubash3b, Gnl2, Traf1, Def6, Yju2b, Meis3, Cd9, Unk, Scrib, Prkx, Clec4e, Cul1, Kpna1, Nolc1, Pspc1, Rdh13, Gpnmb, Ssx2ip, Ngdn,
Itm2c, Scara5, Ilf2, Zbtb35, Gosr1, Slamf1, Tpcn2, Pla2g7, Fgd3, Rras, Emd, Wdr74, Tcirg1, Tctn1, Phf20l1, Preb, Prdm4, Atxn7l3, Ier3, Mcemp1, Prpf3, Nol10, Pdcd11, Slc35b1, Ralgds,
Zfp641, Il5, Armcx5, Tenm1, Mybbp1a, Kpnb1, S100a8, Nup205, Abcf2, Tmem43, Pafah1b2, Appl1, Fmnl2, Por, Arfip2, Cdkn1a, Cd33, Srgn, Emp1, Atxn2l, Tmem128, Dmxl2, Lpin3, Lama5, Fastk, Ebna1bp2,
Smpdl3b, Dcaf13, Eif4a3, Sdccag8, Zmynd19, Elf3, Trim39, Phf8, Ch25h, Pex39, Gars1, Ppp4r2, Rars1, P3h1, Ccr1, Hexim1, Nup50, Sphk1, Taf9, Clint1, Sack1c, Barx2, Kars1, Hnrnph2, Tap2,
Nt5c2, Kri1, Akap12, C5ar1, Tg, Ssu72, Tdg, Trp73, Atp6v1g1, Cebpd, Cog3, Rpl7l1, Rlf, Tmem9b, Eid3, Rapgef2, Pfn1, Nucleolin, Ccnl1, Exosc9, Sin3b, Trdmt1, Arih2, Tmem62, Gadd45g,
Jaml, Klhdc10, Unc45a, Eif4g3, Zfp687, Hdc, Ap1ar, Hmces, Plekhn1, Cpd, Spred3, Sack1e, Sec22b, Chmp4b, Med10, Mical1, Rcan1, Zwint, Col4a2, Txndc9, Eif3e, Ift38, Pgm1, Xpa, Slc35g2,
Lats1, Uck2, Tbc1d10b, Grid2, Plaur, Gpr31, Ccl5, Phf5a, Txlna, Tmem161b, Gab2, Zcchc12, Pcsk5, Yipf5, Rlim, Tmem119, Zc3h15, Enc1, Sting1, Eya3, Pgf, Rpl27a, Mapk7, Rpl34, Exoc5,
Ntmt1, Rapgef5, Ccdc181, Mdfi, Mef2d, Tarm1, Jmjd1c, Cxcl9, Aaas, Mxd1, Cyp11b2, Rad17, Inhbb, Hmgn2, Ebi3, Mphosph8, Pold3, Cast, Erh, G6pdx, Nphp1, Nop16, Rhbdd2, Toe1, Ighmbp2,
Nupr1, B9d2, Mosmo, Tbl1xr1, Mapk13, Plpp5, Entpd7, Ppp1r14b, Cers3, Majin, Trub2, Atp6v0a4, Senp2, Nhsl2, Rpl15, Cfl1, Nfkbiz, Card19, Ranbp1, Gpx3, Ramp3, Dgat1, Got1l1, Nme7, Taf1c,
Zmat3, Kctd19, Foxk2, C1qtnf6, Sh3pxd2b, Crispld2, Trmt6, Pgm3, Cfap300, Il33, Anxa5, Lepr, Zrsr2, Aldoa, Irx5, Mapkapk2, Sdad1, Ints12, Slc35a4, Apbb3, Eif4ebp3, Slc10a6, Nrbp2, Mllt1, N4bp1,
Arf4, Tspo, Nfxl1, Psmb10, Tcea2, Fen1, Runx3, Gpr107, Puf60, Fubp1, Syt12, Oxsr1, Isg15, Fem1a, Plac8, Gtf2f1, Sirt6, Ccdc82, Bcl2l1, Psmb5, Tsr1, Stc1, Ccng1, Sema4c, Tuba8,
Pla2g12a, Riok3, Dusp8, Cers5, Ido1, Gla, Ddx56, Tmem154, Trim72, Gzma, Ric8a, Epb41, Cttnbp2nl, Maged1, Ptrh2, Cct2, Ltb4r1, Vdr, Ltf, Csgalnact2, Adprh, Dnajc5, Vamp5, Bst1, Tmem82,
Fbxo28, Ddit3, Bco1, Vars1, Zbtb21, Fxyd5, Sdcbp, Arl2, Abcf1, Fstl1, Eda2r, Timm17a, Rps9, Tfe3, Cenpt, M6pr, Rcan2, Rnf25, Sec13, Dnajc10, Eme2, Blzf1, Osbpl10, Chst11, Dusp2,
Gemin6, Gas2l1, Sec23b, Ccar1, Pakap, Retreg1, Tnfaip3, Col9a2, Nsmce1, Hnrnpdl, Slc13a5, Nubp2, Paip1, Arl16, Timm22, Tsr3, Procr, Acp3, Tulp3, Epn2, Zbtb32, Igf2bp2, Tbrg4, Pole4, Gosr2,
Tfpt, Lrp10, Psen1, Chpf2, Setd1a, Fabp4, Picalm, Cc2d1a, Tbc1d8, Dnah17, Fmnl1, Cxcl14, Gna13, Kdm4a, Eaf1, Morc1, Coro1a, Gpr171, Rtn4rl2, Pi15, Nts, Ark2n, Znrf1, Pycr2, Tinagl1,
Ddx1, Cdh3, Timeless, Cabp5, Tead4, Zfp689, Leng1, Ubiad1, Unc119b, Sf3b5, Yrdc, Acvr1b, Tspan9, Ints5, Slpi, Cdk2ap1, Zdhhc3, Ddx24, Mbd2, Sema6b, Tmx4, Ubap1, Cd300lf, Litaf, Llph,
Aak1, Dusp16, Lrrc70, Utp4, Cltb, Cks1b, Serinc3, Uba2, Creb3l1, Kctd17, Pmepa1, Exosc2, Get4, Crybb3, Pdss1, Mrps18b, Dbn1, Bmi1, Pum3, Il1r1, Trpm8, Dhx38, Ktn1, G3bp2, Slc16a6,
Tmem125, Ctps1, Itgam, Or10j5, Fkbp1a, Eogt, Tyw2, Ddx21, Mmp28, Poglut2, Pno1, Vcan, Fgg, Tsc22d4, Rbm42, Srsf9, Ginm1, Gba1, Timm10b, Eif5, Cldn14, Hsh2d, Atf4, Bcl2l2, Calb2,
Psme1, Rps13, Rab5c, Irak1bp1, Nsmce2, Lyar, Mybl1, Eif1ad, Tomm20, Abcd4, Dhx9, Zfp513, Noc2l, Slamf7, Dkk3, Nup98, Ppp2cb, Brix1, Grm8, Rbmx2, Gtf2e2, A4galt, Rrp7a, Vopp1, Hoxb8,
Slc16a3, Rbm3, Vgf, Srp19, Jph3, Itga4, Myd88, Tead1, Ccdc137, Eif3f, Rasip1, Tbpl1, Garin1a, Mfap3, Chic2, Lsm4, Mark2, Morf4l2, Gipc1, Zcchc9, Senp1, Btg3, Snu13, Fga, Selp,
Zc3h12a, Runx1, Nifk, Ccrl2, Arhgap1, Orai2, Cadm4, Fabp12, ZNF324, Fam204a, Brd8, Sema3f, Pawr, Ehd2, Zdbf2, Cdc34, Rfxank, R3hcc1, Hilpda, Snx10, Cog8, Cenpi, Vmp1, Plcl1, Gpkow,
Esam, Birc2, Gorasp2, Vamp2, Trp53rkb, Abca13, Kcnj8, Fchsd1, Nsd2, Map4k4, Plekha3, Med17, Cd40, Edn1, Tnn, Tmed9, Aste1, Pik3c2a, Pfn2, Rsl1d1, Rpl12, Myo16, Nsf, Katnbl1, Enpp4,
Zfp653, Phf10, Pip5k1a, Kctd10, Cdh5, Shank3, Mrtfa, Specc1, Kras, Clic5, Adora2b, Rnps1, Metap2, Klf2, Hrh2, Nktr, Tax1bp3, Shisa5, Rhbdf2, Marcksl1, Gtf2f2, Samhd1, Mad1l1, Ggta1, Tmem87b,
Spring1, Brd3os, Tmed5, Hmgxb3, Plp2, Nop58, Hif1a, Upp1, Reep2, Orm1, Ttc1, Arfgap1, Sec61g, Cnga2, Slc10a3, Tmem167, Ofd1, Mcm6, Hmox1, Kif3b, Slbp, Clba1, Braf, Gde1, Vxn,
Fndc3b, Map1lc3b, Zdhhc16, Leng9, Slc41a2, Osbpl7, Zfyve16, Prmt5, Mtrex, Eftud2, Rap1b, Gzmb, Peds1, Sftpd, Limk2, Sele, Adcy1, Grb10, Brox, Cdipt, Rad21, Cytip, Sap30bp, Nop56, Nkiras1,
Gripap1, Nol12, Cfap69, Sart3, Rpusd3, Pdgfc, Mok, Col13a1, Mphosph6, Jdp2, Ccdc97, Hp, Pigw, Itga2, Spaca6, Ppp1r18, Itgb3, Glrx, Bin3, Upf3b, Hprt1, Srp68, Gatad2a, Rab34, Hpx,
Jrk, Slc6a8, Abi2, Nmi, Rpl13, Tmem120a, Itfg2, Polr1e, Ddx39a, Trip6, Pde6d, Nsa2, Fkbp10, Flot2, Tlnrd1, Pnpla2, Atp6v0c, Apex2, Nop14, Hnrnpab, Synpo, Eif2b3, Phkg2, Snrnp70, Creb3,
Arfgap3, Tox4, Slc7a1, Arfip1, Tm4sf19, Arid5a, S100a11, Rps6ka3, Stard6, Mkrn1, Nipa2, Kif5b, Dpep3, Adamts12, Gpm6b, Prpf31, Ufd1, Rpl19, Tctn2, Samd15, Bysl, Mark4, Mak16, Ddit4, Vps37c,
Ccdc9b, Nxt1, Chi3l1, Esf1, Khdrbs1, Ubd, Vps36, Eppk1, Cdh16, Arhgef2, ZNG1A, Acox2, Dstn, Stx11, Rnf20, Rims2, Srsf3, Arrdc4, Slamf9, Mgarp, Ccdc120, Rassf1, Slc10a2, Nid1, Ctsl,
Maea, Mtnr1b, Rhoj, Noc4l, Zfp697, Cblb, Ubl4a, Rps6ka4, Rps15a, Cyb561, Ddn, Ripk3, Il18bp, Git1, Zfp142, Apold1, Krt18, Eif4enif1, Grina, Phf6, Tmprss15, Cstb, Epgn, Dnah2, Tsc22d2,
Gtf2a2, Slc39a6, Ssrp1, Golt1b, Ftsj3, Limk1, Tmem39a, Stx18, Wsb1, Lox, Trim6, Arl2bp, Nubp1, Adora2a, Ppme1, Fam216a, Tnfrsf9, Ercc5, Dlgap4, Ncdn, Rhoc, Ror1, Ccl19, Cdk7, Rbm15b,
Mcts2, Tiparp, Coq8b, Necap2, Zfpl1, Trib2, Mrap, Alyref, Timp3, Phf13, Cox18, Mrpl57, Ddx49, Vwa2, Snx7, Heg1, Gfpt1, Dnaja2, Tnfrsf10b, Hcls1, Whr1, Il1r2, Btc, Serpine1, Eif3d,
Abhd10, Acod1, Spsb1, Snw1, Marchf5, Nap1l1, Kctd13, Abhd5, Dop1a, Nup88, Mpg, Raph1, Strn4, Pdk4, Ppfibp1, Klf4, Adamts1, Mphosph10, Sell, Abca1, Psmb4, Lyset, Tnip1, Sgsm3, Ddx27,
Ppp2r5b, Ubr5, Rrp12, Srpra, Smim45, Ccnyl1, Myo5a, Cfap298, Ampd3, Pld1, Dnm2, Akirin1, Lrg1, Nasp, Agap1, Med13l, Tifa, Eif4a1, Ift74, Klhl2, Slc52a2, Cdh22, Tusc3, Notch4, Gar1,
Dnmt1, Nop9, Tppp3, Tyr, Sbno2, Srprb, Acbd3, Wsb2, Zc3h7a, Farsa, Dis3, Adrb2, Abce1, Phgdh, Cdc42ep2, Ak6, Hcfc2, Rce1, Znrd2, Slc25a28, Btf3, Ccdc88b, Csnk1e, Ube2j2, Sertad1,
Ppp2r2a, Psrc1, Rpap3, Ube2g2, Wdr12, Cdr2l, Nup42, Taf1d, Sfpq, Tmem41a, Tmed7, Srsf1, Ackr1, Rap1gap2, Slc39a10, Tpm4, Mast2, Samd4b, Snx20, Brwd3, Cpb2, Zscan22, Fibp, Prmt1, Hspb7,
Sfxn3, Zcrb1, Ccdc14, Tubb4b, Dnajc18, Tsen54, Nfkb2, Sbsn, Rbm25, Naa15, Noazfp, Rab33b, Med24, Agfg1, Cidec, Tnip2, Fst, Rnf220, Slc3a2, Pcgf2, Gata2, Srpk1, Mutyh, Sdsl, Fam135a,
Tmem116, Ca4, Psmb8, Tlk2, Usp39, Sgip1, Suco, Arhgef5, Tubb6, Osmr, Heatr3, Smarce1, Brms1, Sez6l2, Fam78b, Myo19, Cep89, Rasgef1b, Mmp24, Klhl6, Snx17, Katnb1, Fn1, Exosc4, Arf6,
Tmem212, Aimp2, Fcf1, Chd4, Hspa2, Tbl2, Vta1, Mxd3, Apaf1, Myef2, Rtca, Kctd1, Shkbp1, Slc36a4, Clic4, Cyfip2, Rps6, Med7, Tbcb, C2cd5, Ell, Traf7, Rp9, Ncstn, Scn8a,
Pa2g4, Exosc1, Cdk9, Bet1l, Itpa, Rint1, Mgat5, Armc7, Slc7a6, Cldnd1, Erp27, Hcar2, Exog, Tapbp, Nkx3-1, Relt, Zdhhc24, Asprv1, Sfr1, Spats2, Sf3b4, Dtx2, Aimp1, Fut2, Xpnpep1,
Slc12a4, Ecscr, Ezr, Arpc3, Adm2, Ppp1r11, Cebpz, Sdcbp2, Glipr2, Ms4a8a, Chmp4c, Rbm8a, Tmem214, S100pbp, Piwil2, Tprn, Tmem248, Plin2, ZNF251, Pik3ip1, Secisbp2, Golga5, Gsdmd, Nos3, Itga7,
Eva1c, Pik3r5, Cfap36, Ddx3x, Grn, Nrg4, Map3k6, Ddx39b, Dtnbp1, Ocstamp, Thbs1, Bin1, Ccdc134, Cpne8, Stxbp2, Il1rn, Pin1, Raver1, Sh3bgrl3, Rpa2, Sart1, Aopep, Rpp38, Scand1, Fyttd1,
Eef1e1, Trim27, Cplane2, Cd200, Bpgm, Inava, Psmb2, Csf3r, Gprc5a, Dok3, Kdm5c, Cdc42se1, Cntrl, Rbbp6, Imp4, Ift57, Jmjd6, Lsm8, Mvp, Trip11, Ankrd49, Twf2, Qsox1, Mrps23, Eif2s1,
Nos1ap, Trmt61a, Slc35e4, Hnrnpa1, Glyr1, Dap, Rusc1, Fgl2, Thbs4, Ccdc86, Eif2b1, Gtf2e1, Sebox, Sod2, H2ax, Lrrc47, Mlxipl, Hmga2, Irs2, Ppm1g, Tnfrsf12a, Gtf2b, Arl6, Sf3b3, Pstpip1,
Tacstd2, Trnau1ap, Dpm2, Cobl, Ube2f, Fam187b, Afdn, Atp6v0e, Tbrg1, ZNF25, Gan, Stxbp3, Ptpn21, Snrpf, Ltv1, Rasl10b, Mettl1, Etv6, Spon1, Nostrin, Gorab, Fosl2, Npm3, Nova1, Pak2,
Supt20, Tank, Copg1, Rax, Sema3a, Thbd, Dgke, Tab1, Ube2v2, Mapre1, Zfp865, Fat1, Gpr83, Arpc5, Prkag1, Arpc1b, Prpf38a, Scyl2, Anapc16, Pear1, Mdm2, Slc38a2, Atg16l2, Serbp1, Vasp,
Eif3g, Angpt2, Aen, B3galt1, Polr1a, U2af1, Spaca4, Gpatch4, Lmo4, Igf2bp1, Nuggc, Cpsf2, Myom1, Psmc4, Rps14, Ppp1r9b, Fpr2, Brpf1, Tnfrsf1a, Asns, Btbd19, Slx4, Dnttip1, Batf2, Pym1,
Rnf121, Slco3a1, Rnf185, Mctp2, Slc36a2, Rhno1, Foxd4, Faap24, Ciapin1, Lyve1, Fbxo4, Qrsl1, Faap20, Fcer1g, Ptpn1, Ckap4, Pias2, Arhgdia, Trem1, Ccdc174, Slc39a14, Vapa, Nipsnap2, Dync2i1, Pgs1,
Parp11, Adam9, Sybu, Gdpd2, Hccs, ZNF23, Pes1, Ptx3, Naa20, Sec23ip, Gtpbp6, Numbl, Plaa, Mcam, Lsg1, Igdcc4, Cd38, Eapp, Cd63, Kctd5, Taf9b, Cep170, Crcp, Hdac1, Creb5,
Ifrd1, Clcf1, Bnip3l, Pde12, Pfkp, Cttn, Niban2, Lcn2, Rbms1, Npy, Mmp14, Ube2j1, Bop1, Tubb3, Caskin2, Fbxl19, Ctnnbl1, Hk1, Slc25a51, Il4ra, Fcamr, Tmem184c, Magohb, Dusp10, Gpr35,
Heatr1, Nrip3, Nfil3, Rabgef1, Arl15, Zw10, Ppp1r12c, Kpna2, Slc39a7, Ift22, Dapp1, Tgfb1i1, Alox5ap, Mt3, R3hcc1l, Atp6v0a1, Gja1, Trmu, Ttyh1, Cebpb, Spns1, Wdr26, Gja4, Eif6, Slc37a3,
Cd47, Cfap157, Kcnt2

Study: GSE220520
